Organism: Mus musculus
Source: Enrichr library HDSigDB Mouse 2021
Set type: gene signatures collected for Huntington's disease research
Resource: https://www.hdinhd.org/

Genes (357):
Mrps10 Ndufb11b Dennd11 Akap1 Lancl2 Pgrmc1 Ccnt2 Stt3a Cul4a Tsc22d2 Itpk1 Ints12 Srp14 Synpo2 Ddx20 Agt Adat2 Fscn1 Pigs Cdh2 Katnal1 Tmem168 Prrc2b Upk3b Pdss2
Prkrip1 Dnajb6 Thbs1 Eif4e2 Usp9x Elovl5 Akt2 Eif2ak4 Ccnd3 Nvl Trdn Ebp Tpm3 Ndufc1 Ap5b1 Mlec Cpn2 Yeats4 Msi2 Tfcp2 Ptpn18 Bmi1 Qser1 Cfl2 Wdr3
Shroom1 Riok2 Mepce Xpo1 Acot11 Fpgs Nup155 Fnbp4 Wdr44 Slc38a4 Slc22a23 Aff4 Cfap20 Pet100 Ptprb Pwp2 Pelo Ttc1 Ganab Dnm1l Tvp23b Ttn Fkbp4 Cish Nsfl1c
Agpat2 Ugt3a2 Rpl10a Inhbc Pak1ip1 Tfg Ubr3 Ipo9 Gpx3 Lyn Elp2 Erg28 Psme4 Sfpq Irak3 Pxmp4 Camkk2 Phldb3 Ano6 Arhgef10l Pon1 Rorc Art4 Brd7 Ppp3r1
H2ac4 Chpt1 Rer1 Sgms2 Mtss1 Sh3gl1 Myl12b Rpp25l Micu2 Pikfyve Cnot1 Yme1l1 Ecm1 F10 Pitpnb Irf2bp2 Ppp4r2 Dnajc25 Gphn Tnfrsf14 Lyrm9 Tmem205 Atm Spcs3 Nudc
Rwdd2b Cdc16 Arf4 Iscu Glrx3 Spp2 Slc16a1 Dnajb2 Slc12a6 Cdk13 Sdhaf4 Slc43a3 Rtn3 Rab10 Mrps9 Coq8a Ddx51 Elp1 Arf5 Tinf2 Med22 Fbxo9 Cpa1 Pigr Nxt2
Mthfd1l Tmem115 Shroom3 Thap12 Igfbp1 Bckdhb Tns1 Mlh1 Slc13a3 Ift25 Cyp20a1 Ube2o Dennd4c Ap4s1 Banp Srsf3 Sqstm1 Zfyve19 Asgr1 Atp1a4 Nags Eif1 Vps13c Mrpl9 Epn1
Derl1 Nudt18 Slc67a2 Hccs Mmp2 Ccnl2 Arl5a Skp1 Slc25a15 Rpl13a Mb Glce Ckm Ddx18 Itch Tram1 Creg1 Zfand2b Sec24a Gnl3l Acbd3 Pex14 C1qbp Slc43a2 Grn
Ercc3 Numb Tma16 Maf1 Hoxb2 Synpo Slc25a1 Rasgrp2 Psma2 Chp1 Thumpd1 Oxsr1 Ppid Slc17a4 Tns3 Mpdu1 Nrbp1 Tm6sf2 Zw10 Pxmp2 Rilp Rpn2 Pop1 Ogfr Cers3
Cyb5r3 Epb41 Dnajc4 Limk2 Slc27a2 Mtrr Rbp4 Rab3gap2 Usp25 Amotl2 Myo1c Psap Dnajc5 Pum1 Casd1 Onecut1 Apc Gpx1 Itm2b Htt Ap2s1 Mtmr6 P3h1 Slc25a37 Tmem222
Cwc25 Riox2 Srek1ip1 Clptm1 Alkbh8 Sf3b5 Eef1akmt2 Rfx7 Slc10a1 Hmgn5 Nol7 Col6a3 Gykl1 Tesk1 Aadat Mrps17 Bicd2 Wipi2 Slc30a10 Coq10b Upf1 Dmrta2 Mlycd Pkd2 Tardbp
Ttc39b Hnrnpd Mipep Hsd17b7 Dnajb12 Hp1bp3 Cela2a Caap1 Vps35 Slc39a14 Slc29a1 Hgfac Ctnna3 Htatsf1 Atp11c Kif5a Mindy1 Hdac7 Hspa12a Cab39l Arid4b Sar1a Pds5b Zg16 Mob2
Eif2s2 Xpot Ccnl1 Tcf25 Zcchc17 Ykt6 Tuba8 Agpat5 Prkcsh Swap70 Cmc4 Arsb Cdk18 F11 Ube2j2 Mrps18c Filip1l Nrn1 Aga Ids Mllt1 Vps16 Retreg2 Tacc1 Ccdc85c
Ddx25 Tomm7 Ubxn4 Ptma Adam9 Wdr33 Oma1 Srpk1 Gsg1l Slc25a20 Wdr82 Brms1 Ralgps2 Rfc2 Tpd52l2 Kdm6a Tbc1d2 Sgcb Mau2 Kpna3 Xrcc4 Tbrg1 Prkg1 Trim7 Rpl18
Wdr75 Irf2 Mtdh Immt Lin9 Cds2 Canx

Set: Differentially Expressed Proteins In The Liver Of 10 Mon HD Q175 Mice Vs Q20 PXD005641
